SCNN1A knockdown 96h MCF7
Homo sapiens, Enrichr library L1000 Kinase and GPCR Perturbations

Set type: genes differentially expressed after knockdown, knockout, mutation or overexpression of the named gene
Resource: https://clue.io/

Up-regulated or higher (300):
TRIM23, ZFR2, ZNF3, CRY2, H1-6, MAP2K7, DCHS2, GRK4, BRDT, SMG6, GALR2, PKNOX1, TCL6, SSUH2, GPR12, NRP2, ATG12, TRPV5, BTRC, SPACA1, ATRN, PSEN2, ZMYM2, OTUD4, F7,
RIOK3, UBE2D4, OR7C1, GH2, HIF1AN, PDGFB, GGTLC2, KCNQ3, TEAD1, PRKACG, RASSF8, BNC1, SSX5, XYLT2, TAS2R4, PSORS1C1, COX6C, SYN3, SMARCA5, NCR1, SPTLC3, ITCH, FSCN3, CCDC87, TRIM48,
GSG1, SPN, NECAP2, TCP11, RBMXL2, PICALM, NR2C2, KMT2D, LATS1, MARK2, FAM182B, BLTP1, ADCYAP1R1, NOS1, NR0B2, HNF4A, BRS3, SLC9A1, GFRA2, ZNF549, GADD45B, ABL2, PDE10A, ZNF132, GAS8-AS1,
KIAA0586, SPAG11B, MCF2, CETN1, ZNF780B, KMT2A, ACTG1, RAD17, ADAM7, IL25, CFAP74, AZGP1P1, SETD2, KCNJ5, TPT1, RPGRIP1, PPARA, CHAT, DRICH1, HOXA2, RAB11FIP5, OXCT2, SHCBP1L, AGTR2, POU3F4,
CDK13, DKFZP434C153, POLR2A, DOC2B, COL4A3, ESPN, RREB1, RNF24, SPART, IL6ST, KDM5A, CYLC1, AFF2, PPP3CA, EDDM3A, PRKG1, ARVCF, PDPK1, SLC30A4, GPR6, ZNF10, URB1, TAOK3, H2AC15, AFF4,
MCM3AP, CEP162, TLL2, EVI5, PROP1, TAAR5, RPL24, MINDY2, KCNA10, USP12, LOC100131825, TAF1, SBNO1, CASP10, PPM1A, PRR14L, ZPBP, TEX41, KIF17, FTH1P5, ZNF44, EPPIN, C1orf50, CCDC57, LOC647070,
DKKL1, ZNF471, SYT12, CRISP1, DISC1, DRD3, DENND5B, TAS2R14, ACAP2, AVPR1A, PRKAB2, PRDM9, SLC66A3, TEX14, HMX1, CDR1, CNOT4, PRKAA1, PREX2, ERICH1, DEFB126, WSCD2, CFAP70, SOCS7, SCAND2P,
RHO, CZIB, RAN, ANXA2P1, LPAR4, POFUT2, NDST4, KLHL18, GPX5, PRRC2C, FNDC11, CDH6, TNP2, OR1F1, EPB41L5, GPR31, FAM76A, DDX6, OR2H1, APC, ZNF280B, SLC25A6, BMPR2, TRIO, SH2D3A,
TRIM46, RBPJL, NPC1L1, TAS2R13, ANKMY1, SLC19A4P, HINFP, ANGPT4, USP29, CEP104, OXT, GJB3, FRAS1, FLJ11292, GPATCH4, BEAN1, DIAPH2-AS1, RPL13A, ERC1, IFNA2, AP5Z1, AURKC, LIN7A, SLC24A1, YTHDC1,
MASP1, GK2, LOC100507164, PRDM10, RRH, ACTL7B, ZNF460, CYRIB, RPL12, HTR1A, GPR45, EPB42, XIAP, CACNA1C, ARHGEF12, FHIP2B, TRPC3, TSC22D2, HBB, ZNF518A, CHRD, FAM106A, ADGRB3, GRIN2B, OR12D3,
GPR75, CHRNB4, MYCNOS, PSME4, CCDC9, RLF, PKN2, MLLT10, PKDREJ, TBX6, SLC1A6, RAP2B, RBP3, SEC31A, CST8, FNDC8, NF2, KIAA1654, DRD2, ADAMTS12, RPS9, USP27X, LUZP1, CCDC30, DNAJC28,
PDHA2, SLC22A14, RNF6, TNP1, TMEM127, DPYSL4, PSG1, ZMYM5, PDE4C, UBA6, GBX1, MAGEC2, PSMD9, DCLK2, HDAC11, SOS2, CCNK, SLC25A30, MTNR1B, DENND6B, IBA57, CLOCK, PHF7, AAK1, BTG4

Down-regulated or lower (300):
ABHD17B, ACBD4, ACD, ACO2, ACSM1, ADCY10, ADGB, ADRB1, AGBL3, AGK, AMELX, AMHR2, ANKRD36BP2, ARHGEF26, ASCL2, ATP1B4, ATP5F1D, B3GALT1, BFSP2, BMP3, BPESC1, BRCA2, BUB1, C1GALT1C1, C22orf46P,
CABP2, CABP5, CAMKMT, CCDC121, CCDC22, CCDC33, CD226, CD300C, CDC23, CDK2, CDK3, CDK5RAP2, CDY1, CENPQ, CFAP43, CFAP68, CGREF1, CHRNB3, CLCA3P, CNGB1, CNOT6, COL5A3, COLQ, COPB2, CPLX2,
CPNE6, CREBZF, CRELD2, CRYBB3, CYP2D6, CYTH4, DCAF15, DELEC1, DHX34, DLG3, DLX6, DMC1, DTX2, DTX3, EEF1B2, EEF2, EFCAB11, EHMT1, ESRRB, EXOSC1, F2RL3, FAF1, FAM120A, FAM184A, FASTKD2,
FGF22, FN3K, FOXC2, GALK1, GCM2, GFM1, GJA9, GLE1, GNAT3, GNGT1, GNRH1, GPD2, GPLD1, GPR25, GPR68, GRAP, GRIP1, GRM5, GSTK1, H2BC11, HAUS5, HCRTR2, HEXA-AS1, HIBCH, HJURP,
HNF4G, HNRNPR, HOXC11, HS6ST1, IFNA5, IFNA8, IGH, IGHV5-78, IKZF1, IL10, IL16, IL17A, IL19, IL2, IL3, IL4, IL5, IL9R, INTS3, IQCH, JAK3, KCNAB3, KCNH4, KCNK2, KCNV1,
KIF24, KLF12, KLF8, KLK13, KPNA1, KRT8, L3MBTL1, LARP4B, LGALS13, LHCGR, LIG3, LINS1, LMAN2, LMF2, LOC100127886, LOC100287483, LOC1720, LRIT1, LRRC14, LRRC8B, LY6G6E, LYPLA2P1, MAGEC3, MAP2K2, MAP2K6,
MAPK14, MAPK4, MAPK9, MAPRE3, MBOAT7, MCF2L-AS1, MED14, METTL3, MGC4859, MLL4, MRPS12, MRPS16, MRPS2, MS4A2, MTERF4, NCAPH2, NCBP1, NFX1, NFYB, NIN, NKX6-1, NOX3, NPHP1, NR2F6, NRDE2,
NRF1, NUP205, NUP85, NUP88, OPRM1, OR1A2, OR2J2, OR3A2, OR7E87P, ORC3, OSGEPL1, PABPC1, PAPOLB, PAPPA2, PAQR5, PARPBP, PATZ1, PBRM1, PCDH11X, PCDHB17P, PCDHGA11, PCDHGB6, PCNX1, PCNX2, PDC,
PDE6C, PDE6H, PIGO, PIN1, PLAA, PLCH1, PLEKHH3, PLK4, PMCH, PMF1, POLQ, POLR2I, PPIA, PPIC, PRX, PTGDR2, PTH, PTTG2, QTRT1, RAD51B, RAD54B, RAPGEF1, RBM10, RBM34, RBMY2FP,
RGR, RIBC2, RIPPLY3, RNPEPL1, RPA2, RPA3, RPL13, RPL7, RPL8, RPS16, RPS6, RS1, S1PR4, SAA3P, SAP30L, SARS2, SF3B3, SLC33A1, SLC34A1, SLC8A1, SLC9A7, SMG9, SMPDL3B, SNX29P2, SOX14,
SPICE1, SPO11, STAMBPL1, TADA2A, TAF6L, TAFAZZIN, TAS2R8, TBR1, TDP1, TECTA, TERF2IP, TESPA1, TEX12, THAP9, THTPA, TIAM1, TIMELESS, TLL1, TMEM109, TMEM94, TMLHE, TMPO, TNFSF11, TOMM70, TP73,
TRD, TRMT44, TTC9, TUBGCP2, UBASH3A, UBE2D2, USH2A, USP49, VENTXP1, VHL, WARS2, YTHDC2, ZBTB33, ZBTB6, ZBTB7C, ZNF157, ZNF227, ZNF234, ZNF235, ZNF41, ZNF428, ZNF614, ZNF674, ZNF80, ZPR1P1
